Organism: Homo sapiens
Source: Harmonizome dataset LINCS L1000 CMAP Chemical Perturbation Consensus Signatures
Set type: small molecule perturbation
Association: gene-small molecule associations by differential expression of gene following small molecule perturbation
Measurement: gene expression by L1000 assay

Increased expression (238):
S100A4, POLG2, TMEM267, SYNDIG1, VAMP7, LOX, PSCA, DHRS2, LYPLA1, TRIM5, ADAM12, DZANK1, AGGF1, TMEM50A, PPAT, AGFG2, RUNX3, ZNF14, LPAR2, CETN3, TMEM165, MMD, ODAM, NKX6-1, TMSB10,
PRELID3B, FCER2, TWIST1, GPR75, SGCE, CACNB4, PHF7, IL36A, ITGAV, FBLN2, MROH7, PDE9A, SMC4, ATP7A, EPCIP, SKI, CCN5, BMPR1A, AKR1C2, KDELR2, MEGF6, STAM2, COLQ, HIGD1A, CCND2,
COL3A1, WWOX, FZD3, SLC2A5, CAAP1, TNFRSF8, SLC1A3, BBOF1, CRYBG2, SLC30A5, MXRA7, NFIX, DNAH17, SEC23IP, MN1, ASIC4, ZNF177, RGS14, CACNG5, USP20, ITGB2, TNFSF14, ADAM8, PAICS, TSSK1B,
PNMA2, SMCP, SRGN, MASP1, HAND1, MCCC2, TMED7, TRAF4, PCDHB3, SIPA1L1, CUX2, MPC1, GAS1, POU3F4, PGK1, OLR1, GFAP, GRIA1, ELN, SLC4A7, SLC5A5, TTYH1, PCMT1, VPS72, RAB5IF,
COX7A1, TMEM106B, SIRT4, ZNF23, DNTT, TMEM50B, CYCS, PDCD2, JAM2, PDIA5, TMX1, LGI2, GOSR1, THBS2, ZNF432, NPPB, NDUFA5, ERH, POLR2K, DMXL1, AHR, RMI1, SLC25A32, NR2E1, CPLANE1,
NPAS2, N4BP3, SEC23B, ZFP37, CHMP2B, ACTR2, PRMT3, SS18L2, ZZZ3, PRRX2, ADCY7, LOC155060, OR2H1, EPHB1, PRKACG, SPTSSA, PPIA, FNDC8, KCNH4, SMCHD1, HSPB7, BET1, ID3, EPHB4, PMS1,
ARHGAP12, ADAMTS2, ANPEP, TLK1, ASF1A, PAK6, PRDM12, CROT, HP, PIN1P1, VCPKMT, CDH11, SAMD9, PDHA2, UBE2W, HNF1B, HAUS7, TANC2, CATSPERZ, ANKRA2, KIRREL1, FZD1, FRAS1, VGLL3, MDFI,
MAP2, DONSON, LAMTOR3, SH2D1A, SMARCA5, ZNF778, CSNK1G3, OBSCN, TAB2, RNF19A, SIM2, DLX6, CDK7, IPO5, TEX13B, PDZK1, ATP6V0B, CDS1, MPC2, OPRL1, CYRIB, ARHGEF18, NXT2, PLXNB1, DUSP2,
HMMR, CCNH, ATP8B2, CCDC134, PLA2G2A, SC5D, G3BP2, BCAP29, C4BPB, RSPH6A, ALDH1A3, TFAP2A, COL1A2, BARX2, NME1, ARFIP1, SLC39A14, FHL1, SAR1B, UBE2K, GOLPH3, GFRA2, DNAJC15, BCAT1, TMEM40,
RB1, CSNK2A1, HIF1A, MGAT2, SPCS1, ERBIN, PEX12, PTPN13, PTBP3, FBLN5, CDKL3, DLX4, ARHGAP4

Decreased expression (257):
CSF2RB, ADRM1, HEXA, BPHL, LGALS2, SLC25A38, CD63, LASP1, MCTP1, FN3KRP, GIMAP5, TMEM39B, TFF3, TMEM176A, GNRHR, CD96, PFN1, NCDN, TGM2, TMEM258, ANAPC5, IDO1, MYL6, ECHDC2, TXLNA,
MECR, PLEKHO2, TLR8, KIAA0319L, MS4A2, ANKRD34C, PHIP, RPL19, SAP30BP, TRIM44, RNF130, SERPINB6, RGS11, ABLIM3, ZNF695, RPRM, ABCF1, GNAT3, CAPNS1, PSMB6, DYSF, CCRL2, ECHDC3, TBC1D30, SGSH,
TMEM144, EIF2D, AGO1, GIMAP4, ESYT1, CAVIN2, EIF3D, COMMD9, MAST1, GPN2, CORO1B, KLRK1, GNS, TIMM22, USP3, USP48, HNRNPA1, SIRAL2, OR7C1, P2RY14, AJAP1, NR1H2, JUP, XRCC6, LONRF3,
RAB26, RTF2, FLOT1, ECI2, VAMP1, TEX261, EIF2B1, SLC61A1, BABAM1, TMEM222, THADA, DNPEP, MARCKSL1, FLT1, AOAH, SPINT2, SPAG7, RIPK1, RNF41, DDX42, KCNV1, C1orf115, PABPC4, MSRA, TMEM176B,
CEP131, BSDC1, PRDX2, KPNA6, TBC1D17, MAST2, MARK1, SLC22A11, RERGL, MLPH, TNS3, DUS1L, TMEM184B, P2RY13, CAMK2B, TTC19, TXK, XCR1, DIAPH2, MTCH1, SAMM50, MAPK14, FXYD1, ARL2, GZMB,
MRPL4, NDUFA10, CDC16, PSMD1, PCBP2, NELFE, LAX1, SNRPA, TMEM151B, PIAS4, SF3A3, SMPDL3B, RNF122, SELE, ASPSCR1, BAG6, GOLGA1, CNOT9, SELENBP1, BMX, ESR1, ZNF668, NPVF, MYOG, GZMK,
IL18R1, PPBP, TMEM147, GSC2, SCO2, KAT5, CDC14A, TAS2R7, FASLG, SLC47A1, IGSF6, PUM1, CTAGE1, VPS37C, OTOR, SLAMF7, IRF1, PPP1R12B, XKR8, GPATCH3, TAPBPL, LHPP, TFEC, SRSF4, P2RX4,
CBX7, NTS, CERS6, SEC14L5, MGAT4C, GNB1, DCAF1, CLIC1, RAB36, APOBEC1, EHD3, AGPAT1, PLD1, IGF2R, DPM3, XRCC1, TNFRSF10D, ARMH3, MILR1, VPS33A, DENND2D, SNU13, GVINP1, PKN1, CENPM,
TRIM48, PECR, INCENP, PDLIM4, PRODH, NXPE3, DGKE, HAO2, EPN3, DYNC1LI2, FBXO28, FANCG, DIDO1, HS1BP3, NSUN5, BMP6, DFFB, VPS53, SLC25A10, CHD1L, ARHGAP22, DPP8, SLC35A5, EXT2, ZNF391,
GRM7, SART1, HAUS5, DRAP1, KAT6A, NPBWR2, ZNF257, SPTA1, RNF126P1, CRTAM, KCNS3, MICU1, ZBTB7A, COMMD4, NDUFS2, TSC2, RAPGEF4, ATG7, CD320, MYCT1, ZNF780B, WDR45B, PLPP2, CNNM2, RERE,
TNFSF18, SMARCD1, CKAP5, PSMD9, VPS35, HJURP, GZMA

Gene set: BRD-K74789550
